Set: BD-93-AM31_0.1uM
Species: Homo sapiens
Database: Harmonizome dataset NIBR DRUG-seq U2OS MoA Box Gene Expression Profiles
Description: Dose=0.1uM, Veliparib targeting PARP1, PARP2 (Novartis, 11960529)
Link: https://pubchem.ncbi.nlm.nih.gov/compound/11960529
Set type: drug perturbation
Association: gene-drug perturbation associations by differential expression of gene following drug perturbation
Measurement: gene expression by RNA-seq

Increased expression (39):
- RPLP2 (ribosomal protein lateral stalk subunit P2)
- KRT81 (keratin 81)
- TRAP1 (TNF receptor associated protein 1)
- LSM7 (LSM7 homolog, U6 small nuclear RNA and mRNA degradation associated)
- GAPDH (glyceraldehyde-3-phosphate dehydrogenase)
- CALR (calreticulin)
- TAGLN (transgelin)
- TNNI3 (troponin I3, cardiac type)
- COX8A (cytochrome c oxidase subunit 8A)
- TIMM17B (translocase of inner mitochondrial membrane 17B)
- RHOG (ras homolog family member G)
- RPL18 (ribosomal protein L18)
- NDUFA11 (NADH:ubiquinone oxidoreductase subunit A11)
- RPS5 (ribosomal protein S5)
- BOP1 (BOP1 ribosomal biogenesis factor)
- RPS15 (ribosomal protein S15)
- CSNK2B (casein kinase 2 beta)
- APRT (adenine phosphoribosyltransferase)
- CALU (calumenin)
- HSPB1 (heat shock protein family B (small) member 1)
- SSR4 (signal sequence receptor subunit 4)
- FAU (FAU ubiquitin like and ribosomal protein S30 fusion)
- LMNA (lamin A/C)
- LGALS3BP (galectin 3 binding protein)
- NME1 (NME/NM23 nucleoside diphosphate kinase 1)
- TBCB (tubulin folding cofactor B)
- RNF181 (ring finger protein 181)
- ATOX1 (antioxidant 1 copper chaperone)
- CDC20 (cell division cycle 20)
- BLVRB (biliverdin reductase B)
- SNRPD2 (small nuclear ribonucleoprotein D2 polypeptide)
- GALK1 (galactokinase 1)
- POLD2 (DNA polymerase delta 2, accessory subunit)
- POLR2J (RNA polymerase II subunit J)
- C19orf33 (chromosome 19 open reading frame 33)
- NT5C (5', 3'-nucleotidase, cytosolic)
- LGALS1 (galectin 1)
- FES (FES proto-oncogene, tyrosine kinase)
- NDUFB10 (NADH:ubiquinone oxidoreductase subunit B10)

Decreased expression (32):
- DHRS2 (dehydrogenase/reductase 2)
- HBEGF (heparin binding EGF like growth factor)
- POLGARF (POLG alternative reading frame)
- ID1 (inhibitor of DNA binding 1)
- LRPAP1 (LDL receptor related protein associated protein 1)
- MIOS (meiosis regulator for oocyte development)
- CDV3 (CDV3 homolog)
- SMCO4 (single-pass membrane protein with coiled-coil domains 4)
- CD70 (CD70 molecule)
- DCD (dermcidin)
- EIF1 (eukaryotic translation initiation factor 1)
- MRGBP (MRG domain binding protein)
- NDUFS3 (NADH:ubiquinone oxidoreductase core subunit S3)
- SPACA9 (sperm acrosome associated 9)
- MAGEA12 (MAGE family member A12)
- TGFBRAP1 (transforming growth factor beta receptor associated protein 1)
- TTPAL (alpha tocopherol transfer protein like)
- CTDSP2 (CTD small phosphatase 2)
- YY1AP1 (YY1 associated protein 1)
- HNRNPA2B1 (heterogeneous nuclear ribonucleoprotein A2/B1)
- COA4 (cytochrome c oxidase assembly factor 4 homolog)
- PDXDC1 (pyridoxal dependent decarboxylase domain containing 1)
- TMEM94 (transmembrane protein 94)
- GNB1 (G protein subunit beta 1)
- TMED3 (transmembrane p24 trafficking protein 3)
- RHNO1 (RAD9-HUS1-RAD1 interacting nuclear orphan 1)
- HNRNPDL (heterogeneous nuclear ribonucleoprotein D like)
- EEF1A1 (eukaryotic translation elongation factor 1 alpha 1)
- KDELR2 (KDEL endoplasmic reticulum protein retention receptor 2)
- LETMD1 (LETM1 domain containing 1)
- MED14 (mediator complex subunit 14)
- SNRPB2 (small nuclear ribonucleoprotein polypeptide B2)
